Perturbed factor: SMAD2 (DataSet_01_351)
Species: Homo sapiens
Database: KnockTF
Method: differential expression after knockdown or knockout of a transcription factor or cofactor; direction is not given

Most changed genes, in the source's order (500):
MMP13, FGFBP1, NBPF4, GJB2, WNT10A, IFITM1, CDC7, RBP1, RPS24, EXOSC9, HSP90AA1, MRPL13, CALM2, LSM3, SCD, TFF2, RPS27L, PTK7, SNRPE, ALDH3A1, OARD1, JAG2, SEC61G, RPL39, MRPL33,
LOC285359, MRPL35, SNRPG, UBE2T, GPD2, SMAD2, OPRD1, DHCR7, MRPL42, CREB5, PODN, PPP1R12B, ITGB3BP, ZCCHC17, ADH7, H2AC6, ACYP1, EEF1E1, MMP7, CHORDC1, PCLAF, CEBPD, PRIM1, TMEM64, USP49,
CNTROB, BST2, RPS3A, FKBP4, PSMC6, KLHL12, SPRR1A, TXN, CETN3, PLD2, SENP8, REPS1, NPEPL1, ETF1, PFDN4, LETM2, RAB2B, TMEM126A, ZBTB40, STARD10, CCDC14, UQCRB, FDFT1, VPS29, RAD23B,
SNRPD1, RFC4, PSMA2, GLRX, GFPT2, COXFA4L3, MOSPD3, CCDC122, LINGO1, GSTZ1, GPER1, MRPS33, HSPE1, STEAP1, SASS6, RGCC, GPR18, RBBP4, MT1E, RTTN, TMEM258, BMP1, JUP, ALDH3B1, GMPS,
RPS29, MMP1, SET, BUB1B, RABGGTB, GEMIN6, RAD51C, ADA, BMP2, ZNF438, PNPLA6, ARRDC3, HACD2, SEM1, COX7A2L, COX7C, EIF4E, DCK, FOXO1, KYAT3, PPL, SCP2, SLC16A5, DTL, MXRA5,
SNCA, DET1, AMER2, SYT8, PCYT1A, TATDN1, ARSA, ABCD3, DNAJC14, MCFD2, TXNIP, CLU, CCDC102A, PRPS1, ST6GALNAC2, IMPA2, SREBF1, SSBP1, PPIL3, COXFA4, SMARCD3, SPDEF, SNRPD3, FRK, CSTA,
MED23, STX3, ANAPC13, MVP, PSMA5, SSH3, RGS2, PI4KB, WEE1, SCARA3, MND1, SNHG1, ZNF267, PBDC1, ANP32E, SOAT1, XRCC5, POLR2G, PSMA6, PSMA3, PNPLA7, HTRA1, SPRR1B, UBE2V2, EVA1C,
KLF13, BCL11B, DDX3X, FOS, TNFRSF25, STRN3, RAPSN, SF3B1, CSTF3, HSPH1, SRGN, EPC1, HIGD1A, C18orf32, WNT7B, VEGFB, CWC15, RAP1B, CCL18, DPH5, TGFB1I1, HNRNPC, WDR77, HMGB1, RAB26,
TAF9, DAPK3, SLIRP, FHL3, AADAC, CEACAM6, SDHD, THEM6, GDF15, POLR1D, RCC1, TGOLN2, SLU7, TCIRG1, TCEA1, SLC2A4RG, SOWAHC, ATP5PF, OSBPL9, FAM110B, TRPM4, AARSD1, SLC16A1, TP53I13, KRT12,
KLK10, RAB11A, PRKCSH, STXBP3, YAE1, H3-3B, YIPF6, LUC7L2, CLDND1, ARIH1, SNX2, CCT8, ISG15, RRAS, PPIL4, SERPINB7, ZMPSTE24, MTF2, AXL, RPL26, TM7SF2, HRH1, STT3A, LGR6, AMMECR1,
LDHA, BTF3L4, PRKCZ, NDC1, EIF5, B3GNT7, TMPRSS4, GFPT1, TARDBP, SREBF2, FOXC1, POLD4, HOMER1, GLYATL1, ZNF552, ATP5PD, YWHAQ, NDC80, NUCKS1, UTP3, GPX4, UQCRH, TEX30, SPRR3, VRK1,
MORF4L1, CCNH, DYNC2LI1, SMC3, AGPAT3, ILF2, TAF12, LGALS4, NGRN, LHPP, HDAC5, ANXA5, TERF2, MRPS23, PLS3, SRPRB, SLC25A1, NFYB, SACK1D, IGFBP4, EIF3E, RNF207, TAF9B, CCT4, CCDC92,
NFKB1, COQ3, MORF4L2, ADAMTS13, CAPG, KRT15, PLD3, HSPA1A, CMSS1, RIDA, NETO2, CRAT, SDHAF3, PSMA1, MACIR, SCRT1, ZNF664, ARL6IP1, SUB1, SHQ1, ABTB2, C1QA, MGA, SH3TC1, SPA17,
IL17RB, PLPP3, PITX1, TAPBP, FADS1, COPS4, GLMN, S100P, TTC23, PPID, FKBP11, LEPROT, DLD, RABAC1, SLC25A15, TSPO, FST, BIRC2, ARHGAP23, ZMIZ1, TENM2, MTPN, PRPF19, ALDH7A1, DRG1,
PABIR2, TMEM14A, MOV10, DHRS3, OVOL2, DPM1, CD44, OIP5, ISYNA1, CCDC134, PIGM, CHEK1, CKB, ATP8B1, FBXO28, PEX3, NFIB, TFPI2, TMEM50B, AP2B1, NME1, GRK1, GPR87, AP4S1, NINJ1,
PTRH2, POLG2, ANXA7, POLE2, GOLM2, SLC31A2, BAZ2B, IDH1, LGALS3BP, INSIG1, CRELD1, DDX42, TRIT1, RMDN1, ACSF2, TKT, AKR1B10, ADSS2, METTL25B, RPS27A, SUGT1, CALU, CLUL1, STT3B, FXYD5,
RARS1, BSG, MGMT, HS3ST1, KRT10, SUPT4H1, CISD1, GLCE, TCP1, CTNNAL1, VDAC1, SSR2, TRIAP1, TMEM120A, ATP6V1B2, SLC25A13, CDK2AP2, DHX58, EAPP, RPL22, MMEL1, MEST, PTOV1, MAP1LC3A, HAGHL,
CCT5, SSB, FAM111A, RRM2, PDCD10, PXN, ZCCHC10, KIF18A, POLR2C, RFNG, TCEAL9, ALDH1B1, AKR1C4, PHTF2, CEBPA, RPA2, GINS2, MGST2, ALKBH7, ACY1, NGLY1, ACVRL1, PLEKHB2, NEFM, NPEPPS,
ZDHHC14, ANXA8L1, PIP4K2C, PPP1R13L, GOLGA1, GLA, RPS7, CENPU, IDI1, RRP15, GSN, RBBP8, FAM120B, PPP1R8, EIF3M, CCDC25, KRT16, TRMT6, RNF20, SAP30, B2M, TWF1, RFC3, ASS1, ZNF689,
ALG6, C1QTNF6, WARS1, NFKB2, SEC63, PFDN5, E2F2, GSPT1, PPIC, CBX1, ARHGEF16, CDC42SE1, ZFP64, UCKL1, EGF, IFRD1, PPIG, OXT, GABPB2, CDC42SE2, USP14, GPHRB, ELF3, SERPINB1, AASDHPPT
